BRD-K24496482_SB590885_HS578T_24_h_0.04_um
Homo sapiens, Harmonizome dataset LINCS L1000 CMAP Signatures of Differentially Expressed Genes for Small Molecules

Set type: small molecule perturbation
Association: gene-small molecule associations by differential expression of gene following small molecule perturbation
Measurement: gene expression by L1000 assay

Increased expression (34):
1060P11.3 ARL4C CCND1 CXCL3 CXCL8 DUSP6 E2F2 EMP1 ENPP1 ETV1 FGF13 FOSL1 HMGA2 MSANTD2 NRP1 NT5E NTS PCSK1 PEG3 PHLDA1 PLAT PNP PTPRN2 PTX3 RPS11
SCG5 SCML1 SFRP1 SPRY4 STC1 STX1A TRIB2 TSPAN5 ZW10

Decreased expression (35):
ACTA2, ADRB2, ATP1B1, CCDC85B, CD58, COL5A1, CSRP1, CSRP2, CXCL12, DDIT4, DRAM1, FHL1, GSTT1, HACD1, IFI27, KRT14, KRT7, LMOD1, LUM, MEIS1, MN1, MSMB, NEBL, NQO1, NXN,
PALLD, POU2AF1, RHOQ, SCGB1A1, TNS1, TP53I3, TPD52L1, VAV3, VDR, ZBED2
